# LJP005 HS578T 24H-WH-4-025-0.37

Organism: Homo sapiens
Source: Enrichr library LINCS L1000 Chem Pert
Set type: genes differentially expressed after treatment with a drug or compound
Resource: https://clue.io/

Up-regulated or higher (116):
NUPR1, CST3, DDR1, PBXIP1, EPHX1, SLC7A7, FOXO4, MINDY1, LUM, OLFML2A, ID2, SPATA20, MEF2C, NPC2, IDS, EPHA3, TMT1A, PDCD4, CXCL13, PTPN13, LDB2, SH3BGRL, DIAPH2, HADHA, GLUL,
CTSG, CDK19, SCD, CTSA, GPNMB, FAM162A, GRN, ERP29, GABARAP, MNDA, LAMB2, TPP1, RABAC1, SNHG32, RPL36, MAF, BRD2, CHI3L1, MYO6, CAMLG, CD164, BCL11B, PSAP, MGP, IFITM1,
IGBP1, A2M, CCNG1, GAS1, SAT1, CTSH, SOX4, TKT, LAMP2, HNMT, SST, SULT1A1, NDRG1, CFB, EIF4B, PLXDC1, AIF1, ATRAID, SELENOP, IGFBP5, ENPP2, PRDX2, ARHGEF12, ZNF91, NIPSNAP1,
ORAI3, PDIA5, P4HTM, GSN, C1orf54, SLC2A10, ATP2B4, OBSL1, HSD17B11, DCN, HMOX1, VAT1, DGLUCY, BEX3, SLC7A8, NRN1, CSF1R, GLS, TSC22D3, TNFSF10, HGSNAT, PLPP3, RPL31, EIF2S3, CCDC85B,
ABCC3, SH3YL1, GUSBP3, PCOLCE, CYB561, CCNB1IP1, VGLL4, LETMD1, PENK, GMFG, PTN, REEP5, ARL6IP5, PBX1, ARHGEF6, MXRA5

Down-regulated or lower (103):
- ADM (adrenomedullin)
- AK4 (adenylate kinase 4)
- ANXA3 (annexin A3)
- ATAD2 (ATPase family AAA domain containing 2)
- ATF3 (activating transcription factor 3)
- AZGP1 (alpha-2-glycoprotein 1, zinc-binding)
- BTG3 (BTG anti-proliferation factor 3)
- CCN1 (cellular communication network factor 1)
- CCN2 (cellular communication network factor 2)
- CCND1 (cyclin D1)
- CCND3 (cyclin D3)
- CCNF (cyclin F)
- CDC25A (cell division cycle 25A)
- CDC6 (cell division cycle 6)
- CDCA4 (cell division cycle associated 4)
- CDK2 (cyclin dependent kinase 2)
- CENPU (centromere protein U)
- CRIM1 (cysteine rich transmembrane BMP regulator 1)
- CSE1L (chromosome segregation 1 like)
- CTPS1 (CTP synthase 1)
- CXCL5 (C-X-C motif chemokine ligand 5)
- CYCS (cytochrome c, somatic)
- DHRS2 (dehydrogenase/reductase 2)
- DICER1 (dicer 1, ribonuclease III)
- DKK1 (dickkopf Wnt signaling pathway inhibitor 1)
- DNAJC9 (DnaJ heat shock protein family (Hsp40) member C9)
- DTL (denticleless E3 ubiquitin protein ligase adapter)
- EDN1 (endothelin 1)
- EGR3 (early growth response 3)
- ENC1 (ectodermal-neural cortex 1)
- FEN1 (flap structure-specific endonuclease 1)
- FGF2 (fibroblast growth factor 2)
- FHL1 (four and a half LIM domains 1)
- FOSL1 (FOS like 1, AP-1 transcription factor subunit)
- G0S2 (G0/G1 switch 2)
- GADD45B (growth arrest and DNA damage inducible beta)
- GALE (UDP-galactose-4-epimerase)
- GINS2 (GINS complex subunit 2)
- GINS3 (GINS complex subunit 3)
- GPRC5A (G protein-coupled receptor class C group 5 member A)
- H2AZ2 (H2A.Z variant histone 2)
- HBEGF (heparin binding EGF like growth factor)
- HSPA2 (heat shock protein family A (Hsp70) member 2)
- IER3 (immediate early response 3)
- IFRD2 (interferon related developmental regulator 2)
- IGHM (immunoglobulin heavy constant mu)
- IL6 (interleukin 6)
- INHBA (inhibin subunit beta A)
- JCHAIN (joining chain of multimeric IgA and IgM)
- KRT18 (keratin 18)
- KRT19 (keratin 19)
- LRRC59 (leucine rich repeat containing 59)
- LYPLA1 (lysophospholipase 1)
- MAFF (MAF bZIP transcription factor F)
- MBP (myelin basic protein)
- MCM10 (minichromosome maintenance 10 replication initiation factor)
- MCM2 (minichromosome maintenance complex component 2)
- MCM3 (minichromosome maintenance complex component 3)
- MCM5 (minichromosome maintenance complex component 5)
- MET (MET proto-oncogene, receptor tyrosine kinase)
- MGLL (monoglyceride lipase)
- MSH2 (mutS homolog 2)
- MYBL2 (MYB proto-oncogene like 2)
- NAT1 (N-acetyltransferase 1)
- NET1 (neuroepithelial cell transforming 1)
- NRG1 (neuregulin 1)
- NUP85 (nucleoporin 85)
- PCNA (proliferating cell nuclear antigen)
- PDGFA (platelet derived growth factor subunit A)
- PFKFB3 (6-phosphofructo-2-kinase/fructose-2,6-biphosphatase 3)
- PHLDA2 (pleckstrin homology like domain family A member 2)
- PNP (purine nucleoside phosphorylase)
- POLE2 (DNA polymerase epsilon 2, accessory subunit)
- PON3 (paraoxonase 3)
- RAD51 (RAD51 recombinase)
- RAD51AP1 (RAD51 associated protein 1)
- RCAN1 (regulator of calcineurin 1)
- RFC2 (replication factor C subunit 2)
- RFC3 (replication factor C subunit 3)
- RRM2 (ribonucleotide reductase regulatory subunit M2)
- SAMD4A (sterile alpha motif domain containing 4A)
- SCGB2A1 (secretoglobin family 2A member 1)
- SERPINE1 (serpin family E member 1)
- SGK1 (serum/glucocorticoid regulated kinase 1)
- SHCBP1 (SHC binding and spindle associated 1)
- SLC1A4 (solute carrier family 1 member 4)
- SLCO4A1 (solute carrier organic anion transporter family member 4A1)
- SNRNP25 (small nuclear ribonucleoprotein U11/U12 subunit 25)
- SPHK1 (sphingosine kinase 1)
- SRGN (serglycin)
- STRA13
- TFPI2 (tissue factor pathway inhibitor 2)
- THBS1 (thrombospondin 1)
- TK1 (thymidine kinase 1)
- TMPO (thymopoietin)
- TUBB3 (tubulin beta 3 class III)
- TUBB4B (tubulin beta 4B class IVb)
- TUBB6 (tubulin beta 6 class V)
- TUBG1 (tubulin gamma 1)
- UAP1 (UDP-N-acetylglucosamine pyrophosphorylase 1)
- UPP1 (uridine phosphorylase 1)
- USP1 (ubiquitin specific peptidase 1)
- ZWINT (ZW10 interacting kinetochore protein)
